Gene list: miconazole-1477
Species: Homo sapiens
Database: Harmonizome dataset CMAP Signatures of Differentially Expressed Genes for Small Molecules
Set type: small molecule perturbation
Association: gene-small molecule associations by differential expression of gene following small molecule perturbation
Measurement: gene expression by microarray

Increased expression (98):
- AAGAB (alpha and gamma adaptin binding protein)
- AGPAT3 (1-acylglycerol-3-phosphate O-acyltransferase 3)
- ALDH4A1 (aldehyde dehydrogenase 4 family member A1)
- ALDH7A1 (aldehyde dehydrogenase 7 family member A1)
- ARC (activity regulated cytoskeleton associated protein)
- AREG (amphiregulin)
- ARTN (artemin)
- ATF3 (activating transcription factor 3)
- BHLHE40 (basic helix-loop-helix family member e40)
- BIRC3 (baculoviral IAP repeat containing 3)
- CD82 (CD82 molecule)
- CEBPB (CCAAT enhancer binding protein beta)
- CGA (glycoprotein hormones, alpha polypeptide)
- CHAC1 (ChaC glutathione specific gamma-glutamylcyclotransferase 1)
- CHST3 (carbohydrate sulfotransferase 3)
- CLEC11A (C-type lectin domain containing 11A)
- COX6A2 (cytochrome c oxidase subunit 6A2)
- CYLD (CYLD lysine 63 deubiquitinase)
- DDIT3 (DNA damage inducible transcript 3)
- DDIT4 (DNA damage inducible transcript 4)
- DLX2 (distal-less homeobox 2)
- DNAJB9 (DnaJ heat shock protein family (Hsp40) member B9)
- DUSP1 (dual specificity phosphatase 1)
- DUSP4 (dual specificity phosphatase 4)
- EFNA1 (ephrin A1)
- EGR1 (early growth response 1)
- ETS2 (ETS proto-oncogene 2, transcription factor)
- FBLN1 (fibulin 1)
- FOS (Fos proto-oncogene, AP-1 transcription factor subunit)
- FOSB (FosB proto-oncogene, AP-1 transcription factor subunit)
- FOSL1 (FOS like 1, AP-1 transcription factor subunit)
- GADD45A (growth arrest and DNA damage inducible alpha)
- GEM (GTP binding protein overexpressed in skeletal muscle)
- GMIP (GEM interacting protein)
- GOSR2 (golgi SNAP receptor complex member 2)
- GRIK5 (glutamate ionotropic receptor kainate type subunit 5)
- H2BC11 (H2B clustered histone 11)
- H3C2 (H3 clustered histone 2)
- H4C4 (H4 clustered histone 4)
- H4C8 (H4 clustered histone 8)
- HBEGF (heparin binding EGF like growth factor)
- HDAC5 (histone deacetylase 5)
- HERC5 (HECT and RLD domain containing E3 ubiquitin protein ligase 5)
- HERPUD1 (homocysteine inducible ER protein with ubiquitin like domain 1)
- HLA-DMA (major histocompatibility complex, class II, DM alpha)
- HSPA6 (heat shock protein family A (Hsp70) member 6)
- ICAM1 (intercellular adhesion molecule 1)
- IER2 (immediate early response 2)
- IFIT1 (interferon induced protein with tetratricopeptide repeats 1)
- IRF1 (interferon regulatory factor 1)
- IRS2 (insulin receptor substrate 2)
- ISG20 (interferon stimulated exonuclease gene 20)
- JUN (Jun proto-oncogene, AP-1 transcription factor subunit)
- KANSL1L (KAT8 regulatory NSL complex subunit 1 like)
- KLF10 (KLF transcription factor 10)
- KLF2 (KLF transcription factor 2)
- KLF6 (KLF transcription factor 6)
- KLHL24 (kelch like family member 24)
- LIF (LIF interleukin 6 family cytokine)
- MAFF (MAF bZIP transcription factor F)
- MALL (mal, T cell differentiation protein like)
- MICAL1 (microtubule associated monooxygenase, calponin and LIM domain containing 1)
- MID1 (midline 1)
- N4BP2L2 (NEDD4 binding protein 2 like 2)
- NFKBIA (NFKB inhibitor alpha)
- NFKBIL1 (NFKB inhibitor like 1)
- NFX1 (nuclear transcription factor, X-box binding 1)
- NPIPB3 (nuclear pore complex interacting protein family member B3)
- NR4A1 (nuclear receptor subfamily 4 group A member 1)
- NR4A2 (nuclear receptor subfamily 4 group A member 2)
- NR4A3 (nuclear receptor subfamily 4 group A member 3)
- OASL (2'-5'-oligoadenylate synthetase like)
- PHLDA1 (pleckstrin homology like domain family A member 1)
- PLAGL1 (PLAG1 like zinc finger 1)
- PMAIP1 (phorbol-12-myristate-13-acetate-induced protein 1)
- POFUT1 (protein O-fucosyltransferase 1)
- PPP1R15A (protein phosphatase 1 regulatory subunit 15A)
- PPP4R3A (protein phosphatase 4 regulatory subunit 3A)
- RGS2 (regulator of G protein signaling 2)
- RIGI (RNA sensor RIG-I)
- RND1 (Rho family GTPase 1)
- RNF19B (ring finger protein 19B)
- SFRP4 (secreted frizzled related protein 4)
- SIK1 (salt inducible kinase 1)
- SLC1A4 (solute carrier family 1 member 4)
- SLC1A7 (solute carrier family 1 member 7)
- SLC7A11 (solute carrier family 7 member 11)
- SMAD3 (SMAD family member 3)
- ST3GAL5 (ST3 beta-galactoside alpha-2,3-sialyltransferase 5)
- STRA6 (signaling receptor and transporter of retinol STRA6)
- STX1A (syntaxin 1A)
- SVEP1 (sushi, von Willebrand factor type A, EGF and pentraxin domain containing 1)
- TADA3 (transcriptional adaptor 3)
- TBC1D2 (TBC1 domain family member 2)
- TEX14 (testis expressed 14, intercellular bridge forming factor)
- TLR2 (toll like receptor 2)
- TNFAIP3 (TNF alpha induced protein 3)
- TRIB1 (tribbles pseudokinase 1)

Decreased expression (98):
- ENDOD1 (endonuclease domain containing 1)
- BCL9 (BCL9 transcription coactivator)
- ZNF778 (zinc finger protein 778)
- BRIX1 (biogenesis of ribosomes BRX1)
- AKAP12 (A-kinase anchoring protein 12)
- LIN7A (lin-7 cell polarity scaffold A)
- SLC25A40 (solute carrier family 25 member 40)
- RARS1 (arginyl-tRNA synthetase 1)
- H2AC14 (H2A clustered histone 14)
- KIAA0894
- PIK3R2 (phosphoinositide-3-kinase regulatory subunit 2)
- MMACHC (metabolism of cobalamin associated C)
- HIRA (histone cell cycle regulator)
- GNG4 (G protein subunit gamma 4)
- CD302 (CD302 molecule)
- CTDP1 (CTD phosphatase 1)
- SPRYD7 (SPRY domain containing 7)
- IFT70A (intraflagellar transport 70A)
- SPINK4 (serine peptidase inhibitor Kazal type 4)
- MRPL44 (mitochondrial ribosomal protein L44)
- ZNF573 (zinc finger protein 573)
- DGAT1 (diacylglycerol O-acyltransferase 1)
- ADRA2C (adrenoceptor alpha 2C)
- PCDHA9 (protocadherin alpha 9)
- C1orf159 (chromosome 1 open reading frame 159)
- DDX54 (DEAD-box helicase 54)
- FGD1 (FYVE, RhoGEF and PH domain containing 1)
- TM7SF3 (transmembrane 7 superfamily member 3)
- LYPD1 (LY6/PLAUR domain containing 1)
- GHR (growth hormone receptor)
- GPALPP1 (GPALPP motifs containing 1)
- CLCN2 (chloride voltage-gated channel 2)
- SLC9A2 (solute carrier family 9 member A2)
- ACSF2 (acyl-CoA synthetase family member 2)
- RIN2 (Ras and Rab interactor 2)
- IGFBP6 (insulin like growth factor binding protein 6)
- EEF2KMT (eukaryotic elongation factor 2 lysine methyltransferase)
- THRAP3 (thyroid hormone receptor associated protein 3)
- NKX3-2 (NK3 homeobox 2)
- CAPN5 (calpain 5)
- IL22 (interleukin 22)
- GABRB2 (gamma-aminobutyric acid type A receptor subunit beta2)
- MYL5 (myosin light chain 5)
- TIMM22 (translocase of inner mitochondrial membrane 22)
- REEP1 (receptor accessory protein 1)
- USP6 (ubiquitin specific peptidase 6)
- SREK1IP1 (SREK1 interacting protein 1)
- TIMM10B (translocase of inner mitochondrial membrane 10B)
- GTF2I (general transcription factor IIi)
- XRCC3 (X-ray repair cross complementing 3)
- ELOVL4 (ELOVL fatty acid elongase 4)
- C19orf73 (chromosome 19 open reading frame 73)
- TRMT13 (tRNA methyltransferase 13)
- LGR4 (leucine rich repeat containing G protein-coupled receptor 4)
- ERCC4 (ERCC excision repair 4, endonuclease catalytic subunit)
- RNF2 (ring finger protein 2)
- CAMK1 (calcium/calmodulin dependent protein kinase I)
- DYRK3 (dual specificity tyrosine phosphorylation regulated kinase 3)
- TRIM45 (tripartite motif containing 45)
- IPO8 (importin 8)
- ALKBH4 (alkB homolog 4, lysine demethylase)
- PRKCE (protein kinase C epsilon)
- ZBTB22 (zinc finger and BTB domain containing 22)
- PRR14L (proline rich 14 like)
- ASPHD1 (aspartate beta-hydroxylase domain containing 1)
- EGFL7 (EGF like domain multiple 7)
- PAFAH1B2 (platelet activating factor acetylhydrolase 1b catalytic subunit 2)
- MAGOHB (mago homolog B, exon junction complex subunit)
- MFAP2 (microfibril associated protein 2)
- ABHD18 (abhydrolase domain containing 18)
- CEBPA (CCAAT enhancer binding protein alpha)
- POLH (DNA polymerase eta)
- FKBP5 (FKBP prolyl isomerase 5)
- INTS14 (integrator complex subunit 14)
- GJA1 (gap junction protein alpha 1)
- FAAP24 (FA core complex associated protein 24)
- CHML (CHM like Rab escort protein)
- HSPA1L (heat shock protein family A (Hsp70) member 1 like)
- PDP1 (pyruvate dehydrogenase phosphatase catalytic subunit 1)
- SLC25A21 (solute carrier family 25 member 21)
- ZNF141 (zinc finger protein 141)
- SLC16A2 (solute carrier family 16 member 2)
- RAB8B (RAB8B, member RAS oncogene family)
- GSTM2 (glutathione S-transferase mu 2)
- WDR76 (WD repeat domain 76)
- WDR62 (WD repeat domain 62)
- EHD3 (EH domain containing 3)
- IDI2-AS1 (IDI2 antisense RNA 1)
- PLCXD1 (phosphatidylinositol specific phospholipase C X domain containing 1)
- FLJ22184
- FAR2 (fatty acyl-CoA reductase 2)
- ATAD5 (ATPase family AAA domain containing 5)
- CNGB3 (cyclic nucleotide gated channel subunit beta 3)
- XK (X-linked Kx blood group antigen, Kell and VPS13A binding protein)
- MC1R (melanocortin 1 receptor)
- FOXRED2 (FAD dependent oxidoreductase domain containing 2)
- NALF2 (NALCN channel auxiliary factor 2)
- BFSP1 (beaded filament structural protein 1)
